Set: Rat thoracicaorta 6 months vs 15 months GDS3077 aging:122
Species: Rattus norvegicus
Database: Enrichr library Aging Perturbations from GEO
Study: GDS3077
Set type: genes differentially expressed between older and younger samples
Resource: http://www.ncbi.nlm.nih.gov/geo/

Up-regulated or higher (297):
Acaa2, Aco1, Acsl1, Acta2, Actb, Actg2, Actn4, Acvrl1, Adcy6, Adgrl2, Ahcy, Ak3, Akr1a1, Akr1b1, Alas1, Alas2, Alb, Alpl, Anxa6, Aplp2, Aprt, Aqp1, Arhgap1, Atp1b1, Atp5mc1,
Atp5pf, Atp6v0c, Atp9b, Auh, B2m, Becn1, Bgn, Bnip3l, Btg1, C1r, Ca3, Calm1, Calu, Camlg, Capn1, Capn2, Capns1, Ccng1, Cd151, Cd59b, Cd9, Cdc37, Cfb, Cfl1, Chkb,
Chn2, Ckb, Cltc, Clu, Cmc2, Coa5, Copz1, Cox4i2, Cox7a2l, Cpe, Cpq, Cpt2, Crtap, Cs, Csde1, Csnk2b, Cspg4, Csrp1, Csrp2, Cst3, Ctdsp1, Ctsb, Cyb5r3, Dapk3, Dars1,
Dbi, Ddt, Ddx39a, Des, Dynlrb1, Eef2k, Efemp1, Eif4a2, Emd, Enpp2, Erp29, Fau, Fblim1, Fgfr1, Fis1, Flot1, Flot2, Fn1, Ftl1, Fxyd1, G6pd, Gaa, Galt, Gja5, Gnai2,
Gnao1, Gnb2, Gpx1, Grifin, Grip2, Gstp1, Gyg1, H1f0, HBA1, Hbb-b1, Higd2a, Hnrnpab, Huwe1, Id3, Idh1, Idh2, Idh3g, Igh-6, Inf2, Iqsec1, Irf3, Itga7, Itgb1, Jph2,
Jup, Lamb2, Larp1b, Lbh, Ldhb, Lgals1, Hbbl1, LOC100362049, RT1-CE15, Hba-a3, RT1-T24-4, Ndufs6, Scd3, LOC687048, Rpl32l3, Ltbp1, Lxn, Mafk, Map1lc3a, Mapk3, Mfge8, Mgll, Mgp, Mgst3, Mmp23,
Morf4l2, Mrpl11, Mybpc2, Myh11, Myl9, Ndufc2, Ndufv2, Nedd4, Nek7, Ninj1, Nnat, Notch3, Nphp1, Npr1, Npr2, Npy, Nucb1, Nucleolin, Nxf1, Or2z2, P2rx1, Pabpc4, Paics, Pam, Pck1,
Pdia4, Pdlim1, Pea15, Pf4, Pfn1, Pgm5, Phldb1, Pitpnb, Pla2g2a, Plin2, Pln, Plod2, Plpp1, Pls3, Postn, Prdx1, Prdx2, Prkcd, Psap, Psmb1, Psmc3, Psmd11, Psmd2, Ptgis, Ptgs1,
Ptma, Ptms, Ptp4a2, Pxn, Pygm, Rab11fip3, Rack1, Rasl11b, RGD1562409, Rhoa, Rhob, Rhoc, Rpl10, Rpl11, Rpl19, Rpl22, Rpl26, Rpl31, Rpl35, Rpl41, Rpl6, Rpl7a, Rpl9, Rplp0, Rpn2,
Rps14, Rps15, Rps16, Rps17, Rps19, Rps21, Rps23, Rps27l, Rps3, Rps3a, Rps8, Rps9, Rrad, RT1-CE16, RT1-Cl, RT1-A, S100a4, S100b, Scamp2, Scd, Scn1b, Serpine2, Sh3gl1, Slc13a2, Slc25a4,
Slc37a4, Slc6a6, Slit3, Sncg, Snd1, Sod3, Sparcl1, Speg, Spint2, Spp1, Sptan1, St3gal5, Stk10, Sts, Tagln, Tcta, Tent4a, Tgfb1, Tgfb3, Timp2, Tle5, Tln1, Tmem205, Tmem47, Tmsb10,
Tprg1l, Trap1, Trappc1, Tspan17, Tspo, Tuba1b, Tuba1c, Tufm, Txnip, Uba52, Ubc, Ube2j2, Uchl1, Ucp2, Uqcr11, Uqcrc2, Urgcp, Vcam1, Vim, Wfdc1, Ywhab, Ywhah, Ywhaz

Down-regulated or lower (302):
Hsd17b4, Mpc1, Sparc, Rps4x, Calm2, Lpl, Hmgcl, Cluh, Etfdh, Rbm39, Ddx3x, Cnbp, Pdlim5, Mif, Rps24l7, Lox, Rps11, Aldoa, Rpl30, Cdo1, Ddx50, Dynll1, Col5a1, Ndufa3, Lamc1,
Omd, Rpl4, Grb10, Cyc1, Lyz2, Hnrnpf, Prdx3, Gys2, Timm23, Gstm7, Tst, Hadha, Rpl17, Atp5f1a, Acsl5, Gnai3, Rps2, Ccn1, Slc25a20, Cox7b, Mdh2, Impa2, Eif4ebp1, Gpx3, Actc1,
Alad, Uqcrfs1, Srebf1, Col5a2, LOC501503, Kank2, Cox6a1, Blmh, Gda, Fasn, Eef1a1, Hnrnpa2b1, Rap1b, Naca, Crp, Pkm, Cat, Atp5mc2, Cyp2e1, Gstm5, Cd36, Schip1, Ptgs2, S100a10, Txn2,
Ndufb6, Rpl13a, Btf3l4, RT1-A2, mt-Nd5, Pitpna, Cd36l1, Gpx7, Cd74, Pllp, Hspb1, Col1a2, Acat1, Pxmp2, Elob, Hikeshi, Egr1, Tmbim6, Cbx1, Apmap, Apoe, P4ha1, Ndufb9, mt-Atp6, Rpl19l4,
Hsd17b12, Eln, mt-Cytb, LOC100361259, Klf9, Cox6b1, Acta1, Sec61b, Pparg, Hk2, Psmb4, Ifitm3, Pdhb, Crip2, Hsph1, Cycs, Hspa5, Ech1, Cox7a2, Arf1, Thrsp, Ldha, Cox8b, Acadl, Ptp4a1,
Pc, Eci1, Atp5pd, Col15a1, Anxa1, Atp5f1b, Ppia, Btg2, Ndufb8, G0s2, Acly, Fth1, Eef1g, Ppp2ca, mt-Co1, Tecr, Lrrc59, Slc25a1, Gmpr, C4b, Rpl5, Fabp5, Gnas, Cnn3, Rpl8l1,
mt-Nd4, Dlst, mt-Nd1, Mgst1, Asb2, Hspa8, Hsp90ab1, Tomm20, Mdh1, Prkar2b, Mmp2, Rpsa, Atp5f1c, Cxcl14, Col4a5, Cav1, Tnfrsf11b, Ppp2r5a, Rpl39, Hspd1, Hspe1, Mycbp2, Cfd, Rbp4, Acy1,
Rab10, Pdp2, Gpd1, Lgals3, Lum, Crispld2, Nnt, Hadhb, Aspg, Decr1, Sdcbp, Rps27a, Sult1a1, Slc2a4, Cald1, Pgk1, Itm2b, Atp1a2, Gpd2, Atp5po, mt-Co3, Rpl37, Gapdh, Cryab, Jun,
Ndrg2, Srpx, Anxa5, Actg1, Ybx1, Fam234a, Phb2, Fmo1, Rps5, Ywhag, Sdha, Sod2, Cox4i1, Hnrnpk, Slc27a2, Col1a1, Atp5pb, Ctsc, Capza2, Serpinh1, Tmsb4x, Nexn, Rpl14, Ndufs7, LOC100363106,
Dcn, LOC100366233, Pdlim3, Metap2, Cox5b, Id2, RT1-Da, Fos, Nme2, Nfkbia, Vps29, Canx, Scgb1c1, Pfkp, Pygl, Tkt, Pdha1, Atp5f1e, Cox5a, Dusp1, Rpl15, Rps15a, Col3a1, Ndufa5, Zfand6,
Pmepa1, Suclg1, Pfkl, Hsp90aa1, Tuba1a, LOC361942, Selenop, Grpel1, Glul, Rps29, Ndufab1, Taldo1, Slc27a1, Rplp2, Pgam1, Svil, Pex6, Tspan3, Agt, Rpl18a, Ndufb4, Lmna, Rpl12l2, Cyb5a, Pim3,
Dlat, mt-Co2, Psma6, Xdh, Eif4g2, Gng10, Xpnpep1, Ahnak, Ucp1, Decr2, Rps6, Insig1, Acat2, Rpl21, Fbln5, Psma2, Aifm1, Mtch2, Rpl27a, Ubb, Cidea, Eno1, Tpm1, Rps7, Slc25a5,
LOC257642, Fabp4
